CPC014 HA1E 6H-t0513-6584-10.0
Homo sapiens, Enrichr library LINCS L1000 Chem Pert

Set type: genes differentially expressed after treatment with a drug or compound
Resource: https://clue.io/

Up-regulated or higher (86):
DYNLT1 SGCB PTK2B ELAVL1 CORO1A FOXC2 RFPL2 PLS3 SERPINB3 PLXDC1 RFX1 CCDC22 SIKE1 ERC2 ZNF586 PLXNB1 SPPL2B RHOV SLC38A7 DICER1 RFC2 SLC30A10 CRIM1 PRX CCL25
RGS5 E2F2 PODXL SLC19A4P ADCYAP1 MNAT1 SPINK2 PLXNA1 C3 HSP90B1 SQLE NOTCH1 SYNGR3 SLC29A1 AMZ2 SOD2 BSPRY PPP1R14B ERLIN1 EPOR SLC22A1 RNASEH2A POLR3F SRC SLC38A6
POLD4 MELK HSPH1 CTF1 SSTR3 SRPK3 AMDHD2 SLC3A2 NREP PLP1 DNAI2 FAM149B1 CFH RBM15B E2F4 DAZAP2 PODNL1 C5 CDH3 PHGDH PLSCR2 SLC35E2A CCHCR1 APOE RIMS2
ASRGL1 KXD1 PLVAP CYP4F8 IGHM DSG2 DDX60 APOO PTMA C2CD5 CA4

Down-regulated or lower (21):
- PRCP (prolylcarboxypeptidase)
- KAZN (kazrin, periplakin interacting protein)
- GATA3 (GATA binding protein 3)
- TDRD3 (tudor domain containing 3)
- TEAD3 (TEA domain transcription factor 3)
- GTF2E2 (general transcription factor IIE subunit 2)
- FZD7 (frizzled class receptor 7)
- BCL6 (BCL6 transcription repressor)
- XBP1 (X-box binding protein 1)
- ACO2 (aconitase 2)
- CD3E (CD3 epsilon subunit of T-cell receptor complex)
- COCH (cochlin)
- CALM1 (calmodulin 1)
- MIF (macrophage migration inhibitory factor)
- CNPPD1 (cyclin Pas1/PHO80 domain containing 1)
- C11orf71 (chromosome 11 open reading frame 71)
- COPB2 (coat protein complex I subunit beta 2)
- TSKU (tsukushi, small leucine rich proteoglycan)
- KDSR (3-ketodihydrosphingosine reductase)
- ELAVL1 (ELAV like RNA binding protein 1)
- KIR3DL1 (killer cell immunoglobulin like receptor, three Ig domains and long cytoplasmic tail 1)
